Organism: Homo sapiens
Source: CM4AI KOLF21J CRISPRi Gene Perturbation Atlas, Harmonizome

Up-regulated genes (264):
ABCC11, ACKR3, ACLY, ACOT13, ACSS1, ACTL8, ACTR8, ADAT3, ADCY3, ADCY7, ADIRF, ADPRHL1, AMER3, ANKRD33, ANKS4B, AOC1, APTX, AQP3, AQP5, AQP6, ARMH1, ASB2, ASCC1, ATG9B, ATP5F1D,
BCO1, BEST3, BET1, BLNK, BMP5, BTF3, C19orf84, C22orf23, C2orf72, CALM3, CARD19, CATSPER1, CATSPERD, CCDC184, CCDC73, CCDC85B, CCDC87, CCL27, CCZ1, CD48, CD5, CD79A, CDH6, CFAP45, CFAP61,
CGB2, CHI3L2, CHRM3, CLIP4, CLPX, CNKSR1, COASY, COL20A1, CP, CPHXL2, CSDC2, CTXND2, CYB5A, CYP2C19, CYP3A43, DAD1, DBI, DCX, DLL3, DMRT1, DNER, DRC2, DUSP12, DUSP29, EEF2K,
EFNA4, EGR2, ELOVL6, ERH, ERVV-2, FABP3, FAM186B, FBF1, FCGR2A, FDFT1, FDPS, FGF9, FMO3, FNDC5, FOXG1, GAB3, GATA3, GDF6, GDI1, GGN, GOLGA8H, GPR162, GPR34, GPRASP3, GREM1,
GRK7, GRPEL2, GSDMA, GSTT2B, HACL2, HIGD1B, HMGCR, HTR3B, IDI1, IDI2, IL4I1, INSYN1, IRX4, ITGBL1, JCHAIN, KCNJ8, KCNK4, KCNN4, KLHL34, KLK6, KRABD5, KY, LAMP3, LAMTOR2, LGALS2,
LGSN, LMO1, LOC124900192, LRRC31, LRRK1, LTBP3, LY6L, MAGEA9, MAP7D1, MAPK14, MAS1, MBOAT1, MEIKIN, MRPL38, MYBPC1, MYH13, MYO1H, NANOS2, NANOS3, NKX2-5, NLRP14, NLRP8, NPC1, NPIPB7, NQO2,
NRK, NRM, NRN1, OAS2, OR10A2, OR52E5, OR6A2, P2RX3, P2RY14, PAX7, PCDH19, PCDHB9, PCSK9, PDIA2, PDILT, PGRMC1, PKIB, PKP1, PLCG1, PLEKHM2, PM20D1, PNLIPRP2, POU2AF1, PRB2, PRTG,
PSORS1C1, PTGDR2, PTGER4, PTH2, PTPN20, PTPRC, RASA4, RHOJ, RILPL1, RINT1, RNF227, RNF4, ROPN1L, RPL3L, RPLP0, RPS19, RPS21, RPS3, RSPH10B2, SARS1, SC5D, SDF2L1, SEMA3F, SERF1A, SERPINE3,
SH3BGRL3, SIX1, SIX3, SIX6, SKOR1, SLC10A5, SLC16A11, SLC22A25, SLC26A1, SLC2A5, SLC36A3, SLC9C2, SMIM22, SMIM31, SMLR1, SMTNL1, SOX30, SPATA22, SPATC1L, SPMIP11, SPMIP3, SPRN, SREK1, SULT1A4, SULT2A1,
SUSD2, SWSAP1, SYTL5, TAS1R1, TEX19, TFAP2B, TG, TGM2, TLL2, TMEM176B, TMEM258, TMEM38A, TMEM97, TMIE, TNNI1, TNNT2, TOMM70, TOX3, TP53INP1, TP53INP2, TRAF3IP3, TRPC6, TSPAN32, TTLL8, TXNL4A,
UHRF1, UQCC2, VCX3B, VEGFD, VMO1, VSIG10L2, ZMYND12, ZNF324, ZNF501, ZNF586, ZNF626, ZNF714, ZNF766, ZNF804A

Silenced gene: HMGCS1
